Organism: Homo sapiens
Source: Harmonizome dataset Tahoe Therapeutics Tahoe 100M Perturbation Atlas
Set type: drug perturbation
Association: gene-drug perturbation associations by differential expression of gene following drug perturbation
Measurement: gene expression by RNA-seq

Increased expression (100):
- NAMPT (nicotinamide phosphoribosyltransferase)
- ASPH (aspartate beta-hydroxylase)
- HSP90B1 (heat shock protein 90 beta family member 1)
- EGLN1 (egl-9 family hypoxia inducible factor 1)
- AKAP12 (A-kinase anchoring protein 12)
- CD109 (CD109 molecule)
- HIVEP3 (HIVEP zinc finger 3)
- ITPR1 (inositol 1,4,5-trisphosphate receptor type 1)
- IGFBP3 (insulin like growth factor binding protein 3)
- PRELID2 (PRELI domain containing 2)
- PITPNC1 (phosphatidylinositol transfer protein cytoplasmic 1)
- UBR5 (ubiquitin protein ligase E3 component n-recognin 5)
- TNFRSF19 (TNF receptor superfamily member 19)
- ESYT2 (extended synaptotagmin 2)
- GBE1 (1,4-alpha-glucan branching enzyme 1)
- PFKFB4 (6-phosphofructo-2-kinase/fructose-2,6-biphosphatase 4)
- PDIA4 (protein disulfide isomerase family A member 4)
- ERO1A (endoplasmic reticulum oxidoreductase 1 alpha)
- MDGA2 (MAM domain containing glycosylphosphatidylinositol anchor 2)
- TAC4 (tachykinin precursor 4)
- HSP90AB1 (heat shock protein 90 alpha family class B member 1)
- HSPA5 (heat shock protein family A (Hsp70) member 5)
- SLC2A3 (solute carrier family 2 member 3)
- CANX (calnexin)
- HIF1A (hypoxia inducible factor 1 subunit alpha)
- PDK3 (pyruvate dehydrogenase kinase 3)
- PLA2G4A (phospholipase A2 group IVA)
- PDIA3 (protein disulfide isomerase family A member 3)
- KMT2E (lysine methyltransferase 2E (inactive))
- FMNL2 (formin like 2)
- CHSY1 (chondroitin sulfate synthase 1)
- PLOD2 (procollagen-lysine,2-oxoglutarate 5-dioxygenase 2)
- FNDC3B (fibronectin type III domain containing 3B)
- NBAS (NBAS subunit of NRZ tethering complex)
- ANXA5 (annexin A5)
- TIMP3 (TIMP metallopeptidase inhibitor 3)
- ZNF292 (zinc finger protein 292)
- TPR (translocated promoter region, nuclear basket protein)
- DST (dystonin)
- SLC5A3 (solute carrier family 5 member 3)
- CLMN (calmin)
- PJA2 (praja ring finger ubiquitin ligase 2)
- ZNF638 (zinc finger protein 638)
- NEDD4L (NEDD4 like E3 ubiquitin protein ligase)
- PHF21A (PHD finger protein 21A)
- KDM5B (lysine demethylase 5B)
- YWHAG (tyrosine 3-monooxygenase/tryptophan 5-monooxygenase activation protein gamma)
- ERRFI1 (ERBB receptor feedback inhibitor 1)
- NPM1 (nucleophosmin 1)
- LEF1 (lymphoid enhancer binding factor 1)
- SPTBN1 (spectrin beta, non-erythrocytic 1)
- CTTNBP2 (cortactin binding protein 2)
- FBXO32 (F-box protein 32)
- TANC2 (tetratricopeptide repeat, ankyrin repeat and coiled-coil containing 2)
- ENO1 (enolase 1)
- ARRDC3 (arrestin domain containing 3)
- MAML3 (mastermind like transcriptional coactivator 3)
- ZMYND8 (zinc finger MYND-type containing 8)
- PTPN14 (protein tyrosine phosphatase non-receptor type 14)
- HILPDA (hypoxia inducible lipid droplet associated)
- SMYD3 (SET and MYND domain containing 3)
- NLGN1 (neuroligin 1)
- UHMK1 (U2AF homology motif kinase 1)
- SSBP3 (single stranded DNA binding protein 3)
- GPRC5A (G protein-coupled receptor class C group 5 member A)
- VGLL4 (vestigial like family member 4)
- YEATS2 (YEATS domain containing 2)
- AHNAK (AHNAK nucleoprotein)
- PTTG1IP (PTTG1 interacting protein)
- CALU (calumenin)
- HOOK2 (hook microtubule tethering protein 2)
- ARFGEF3 (ARFGEF family member 3)
- PTPRG (protein tyrosine phosphatase receptor type G)
- ITGB3 (integrin subunit beta 3)
- BHLHE40 (basic helix-loop-helix family member e40)
- NT5C3A (5'-nucleotidase, cytosolic IIIA)
- IMMP2L (inner mitochondrial membrane peptidase subunit 2)
- KMT2C (lysine methyltransferase 2C)
- MIMS1 (mitochondrial inner membrane structural 1)
- IFRD1 (interferon related developmental regulator 1)
- BACE2 (beta-secretase 2)
- ETV3 (ETS variant transcription factor 3)
- PGK1 (phosphoglycerate kinase 1)
- P4HA1 (prolyl 4-hydroxylase subunit alpha 1)
- RNMT (RNA guanine-7 methyltransferase)
- EXOC4 (exocyst complex component 4)
- ANKRD36 (ankyrin repeat domain 36)
- CEP170 (centrosomal protein 170)
- NDRG1 (N-myc downstream regulated 1)
- PKM (pyruvate kinase M1/2)
- INSIG1 (insulin induced gene 1)
- SSBP2 (single stranded DNA binding protein 2)
- FAM162A (family with sequence similarity 162 member A)
- SUCO (SUN domain containing ossification factor)
- FRMD6 (FERM domain containing 6)
- RNF150 (ring finger protein 150)
- HOMER1 (homer scaffold protein 1)
- IRF2BP2 (interferon regulatory factor 2 binding protein 2)
- STRIP2 (striatin interacting protein 2)
- IL1RAP (interleukin 1 receptor accessory protein)

Decreased expression (100):
- GAPDH (glyceraldehyde-3-phosphate dehydrogenase)
- FMN1 (formin 1)
- EGR1 (early growth response 1)
- VIM (vimentin)
- TMSB10 (thymosin beta 10)
- VCL (vinculin)
- DCBLD2 (discoidin, CUB and LCCL domain containing 2)
- HLA-B (major histocompatibility complex, class I, B)
- PTPN12 (protein tyrosine phosphatase non-receptor type 12)
- COL19A1 (collagen type XIX alpha 1 chain)
- PTCHD4 (patched domain containing 4)
- ACTG1 (actin gamma 1)
- CALD1 (caldesmon 1)
- SERPINE2 (serpin family E member 2)
- CUX1 (cut like homeobox 1)
- ENO2 (enolase 2)
- ZFYVE16 (zinc finger FYVE-type containing 16)
- TAGLN2 (transgelin 2)
- CPED1 (cadherin like and PC-esterase domain containing 1)
- MT2A (metallothionein 2A)
- ACTN1 (actinin alpha 1)
- PLCB1 (phospholipase C beta 1)
- WWTR1 (WW domain containing transcription regulator 1)
- CD74 (CD74 molecule)
- EHBP1 (EH domain binding protein 1)
- SMURF1 (SMAD specific E3 ubiquitin protein ligase 1)
- PTMA (prothymosin alpha)
- MBNL2 (muscleblind like splicing regulator 2)
- S100A6 (S100 calcium binding protein A6)
- RPS19 (ribosomal protein S19)
- ARIH1 (ariadne RBR E3 ubiquitin protein ligase 1)
- CYTH3 (cytohesin 3)
- IFI6 (interferon alpha inducible protein 6)
- SPARC (secreted protein acidic and cysteine rich)
- TLE4 (TLE family member 4, transcriptional corepressor)
- SPRED2 (sprouty related EVH1 domain containing 2)
- SON (SON DNA and RNA binding protein)
- FHL2 (four and a half LIM domains 2)
- GRIK5 (glutamate ionotropic receptor kainate type subunit 5)
- NPC1 (NPC intracellular cholesterol transporter 1)
- PDLIM5 (PDZ and LIM domain 5)
- ABL2 (ABL proto-oncogene 2, non-receptor tyrosine kinase)
- RTN4 (reticulon 4)
- LIMA1 (LIM domain and actin binding 1)
- FTL (ferritin light chain)
- LGALS1 (galectin 1)
- S100A9 (S100 calcium binding protein A9)
- PHC2 (polyhomeotic homolog 2)
- ADNP (activity dependent neuroprotector homeobox)
- RHOJ (ras homolog family member J)
- PAX3 (paired box 3)
- FAM193A (family with sequence similarity 193 member A)
- SEMA3A (semaphorin 3A)
- TPI1 (triosephosphate isomerase 1)
- PNLIPRP3 (pancreatic lipase related protein 3)
- RABGEF1 (RAB guanine nucleotide exchange factor 1)
- LAMB1 (laminin subunit beta 1)
- AKAP6 (A-kinase anchoring protein 6)
- ST6GALNAC3 (ST6 N-acetylgalactosaminide alpha-2,6-sialyltransferase 3)
- RAB7A (RAB7A, member RAS oncogene family)
- MITF (melanocyte inducing transcription factor)
- NUCKS1 (nuclear casein kinase and cyclin dependent kinase substrate 1)
- CSNK1A1 (casein kinase 1 alpha 1)
- LUC7L2 (LUC7 like 2, pre-mRNA splicing factor)
- TM4SF1 (transmembrane 4 L six family member 1)
- CABIN1 (calcineurin binding protein 1)
- MMP16 (matrix metallopeptidase 16)
- PFN1 (profilin 1)
- NAV1 (neuron navigator 1)
- AHCYL2 (adenosylhomocysteinase like 2)
- CTSD (cathepsin D)
- RPL37A (ribosomal protein L37a)
- SERPINA3 (serpin family A member 3)
- PI15 (peptidase inhibitor 15)
- RPS3 (ribosomal protein S3)
- UBE2H (ubiquitin conjugating enzyme E2 H)
- CD63 (CD63 molecule)
- CAPZB (capping actin protein of muscle Z-line subunit beta)
- ZNF644 (zinc finger protein 644)
- LOC112694756 (uncharaterized LOC112694756)
- MYO1E (myosin IE)
- ERBIN (erbb2 interacting protein)
- CAP1 (cyclase associated actin cytoskeleton regulatory protein 1)
- CDK13 (cyclin dependent kinase 13)
- TCF12 (transcription factor 12)
- RPLP2 (ribosomal protein lateral stalk subunit P2)
- ATF6 (activating transcription factor 6)
- RPL36 (ribosomal protein L36)
- POU2F1 (POU class 2 homeobox 1)
- CYB5R3 (cytochrome b5 reductase 3)
- ANKRD17 (ankyrin repeat domain 17)
- SEM1 (SEM1 26S proteasome subunit)
- GNB1 (G protein subunit beta 1)
- HERC4 (HECT and RLD domain containing E3 ubiquitin protein ligase 4)
- ANKRD28 (ankyrin repeat domain 28)
- TPT1 (tumor protein, translationally-controlled 1)
- RPS23 (ribosomal protein S23)
- RPS24 (ribosomal protein S24)
- ELOF1 (elongation factor 1)
- PRKD1 (protein kinase D1)

Set: Berberine (chloride hydrate)_C32
Berberine (chloride hydrate) perturbation in C32 cell line (Tahoe Therapeutics)
